CPC012 VCAP 6H-t5840683-10.0
Homo sapiens, Enrichr library LINCS L1000 Chem Pert

Set type: genes differentially expressed after treatment with a drug or compound
Resource: https://clue.io/

Up-regulated or higher (9):
- AP2S1 (adaptor related protein complex 2 subunit sigma 1)
- CDKN2A (cyclin dependent kinase inhibitor 2A)
- COLGALT2 (collagen beta(1-O)galactosyltransferase 2)
- GLP2R (glucagon like peptide 2 receptor)
- ARPC2 (actin related protein 2/3 complex subunit 2)
- GOSR1 (golgi SNAP receptor complex member 1)
- TMEM230 (transmembrane protein 230)
- CALM1 (calmodulin 1)
- ASMT (acetylserotonin O-methyltransferase)

Down-regulated or lower (13):
- ACSF2 (acyl-CoA synthetase family member 2)
- ANK1 (ankyrin 1)
- ANK2 (ankyrin 2)
- C1orf35 (chromosome 1 open reading frame 35)
- CCNB1 (cyclin B1)
- DEFB1 (defensin beta 1)
- IL6ST (interleukin 6 cytokine family signal transducer)
- ITGB4 (integrin subunit beta 4)
- KATNA1 (katanin catalytic subunit A1)
- LDAH (lipid droplet associated hydrolase)
- NSUN6 (NOP2/Sun RNA methyltransferase 6)
- PPFIBP2 (PPFIB scaffold protein 2)
- RNF34 (ring finger protein 34)
